# Prmt5 KO mouse GSE45269 sample 2403

Organism: Mus musculus
Source: Enrichr library Gene Perturbations from GEO
Set type: genes differentially expressed after knockdown, knockout, mutation or overexpression of the named gene
Resource: http://www.ncbi.nlm.nih.gov/geo/

Up-regulated or higher (346):
Aatk, Abtb3, Acot7, Actb, Akap12, Akr1a1, Aldh4a1, Angpt2, Anxa2, Anxa3, Anxa5, Ap1ar, Aplp2, App, Aprt, Arl8a, Armcx2, Arpc3, Arpc5, Ass1, Atp1b1, Atp2a2, Atp5f1b, Atp5if1, Atp5mc1,
Atp5mc3, Atp5mf, Atp5mg, Atp5mj, Atp6ap1, Atp6ap2, Atp6v0d1, Atp6v1b2, Atp6v1e1, Atp6v1f, Atp6v1h, Bag1, Bag3, Bax, Bcl11b, Bex3, Blcap, Bscl2, Btf3, Calm2, Calm3, Caln1, Camk2b, Camta2, Cask,
Cav1, Ccn2, Ccnd1, Ccnd2, Ccng1, Cd81, Cdk5r1, Cdkn1a, Chchd10, Ckb, Ckmt1, Clu, Cmtm3, Cotl1, Cox14, Cox4i1, Cox5a, Cox5b, Cox6a1, Cox6b1, Cox6c, Cox7c, Cox8a, Coxfa4, Cplx1,
Cpne4, Crip2, Cstb, Ctsb, Cxadr, Cyria, Dcaf7, Dclk1, Dctn3, Dcx, Ddit4l, Diras1, Diras2, Dnajc5, Dnajc6, Dner, Dpysl2, Dpysl3, Drap1, Dstn, Dusp1, Dync1i2, Dynlrb1, Eef1g, Ei24,
Eif4a2, Elob, Enc1, Eno2, Ercc5, Erdr1x, Erp29, Fabp3, Fam131a, Fam171b, Fnbp1l, Fndc10, Fth1, Rufy3, Gabarap, Gak, Gap43, Gas6, Gde1, Gja1, Glra2, Gm6548, Gnao1, Gnaz, Gprasp1,
Gprin1, Gpx1, Grina, Grk2, Hacd3, Higd2a, Hmgn3, Hsbp1, Hspa8, Hspa9, Ifitm2, Igdcc4, Inpp5f, Iscu, Islr2, Jpt1, Kif5c, Klc1, Klf6, Lamp1, Lamtor4, Laptm4a, Lgals1, Lrp11, Ly6h,
Lypla2, Fez1, Maged1, Maged2, Magee1, Mapre1, Mapre2, Mapt, Matr3, Mcl1, Mdm2, Mgrn1, Mien1, Mllt11, Mmd, Pfn2, Mrps6, Msantd4, Mt1, Psap, Mtch1, Myl6, Nav1, Ndel1, Ndfip1, Ndn,
Ndufa1, Ndufa13, Ndufa7, Ndufb6, Ndufb8, Ndufc2, Nedd8, Nfix, Nisch, Nme1, Nptn, Nrep, Nrn1, Nsg2, Nsmf, Nuak1, Nudt4, Nxn, Olfm1, Oxct1, Pak3, Pde1a, Pdgfa, Pdlim1, Pfdn2,
Phlda3, Pik3r3, Pja2, Pkia, Pmm1, Pomp, Ppp2ca, Ppp3cb, Ppp3r1, Prdx2, Prkacb, Prkar1a, Prmt2, Prnp, Prr13, Psma4, Psmb4, Rab11b, Rab2a, Rab3a, Rab40c, Rab5c, Rab6b, Reep1, Reep5,
Reln, Rgs4, Rnf208, Rnu6, Robo1, Rpl10, Rpl23, Rpl27, Rpl38, Rpl39, Rpl41, Rprm, Rps14, Rps17, Rps27l, Rps7, Rtn1, S100a11, Saraf, Sbk1, Scamp1, Scg3, Scg5, Serinc1, Sertm1,
Sgk1, Spp1, Sh3bgrl3, Sh3gl2, Slc17a6, Slc25a3, Slc39a6, Slc6a6, Smarca2, Smdt1, Smim48, Snca, Snrpn, Sparc, Spcs1, Sqstm1, Sst, Ssu72, Stmn1, Stmn2, Stmn3, Stmn4, Stt3b, Stx1a, Stx7,
Stxbp1, Sult4a1, Supt6, Sv2a, Svop, Syngr3, Syp, Syt11, Syt4, Syvn1, Tagln3, Tbca, Tceal5, Tcf25, Tcf4, Tenm4, Timm17a, Timm8b, Timp2, Tmem130, Tmem184b, Tmem65, Tmsb4x, Tmx4, Tnfaip1,
Trappc4, Triobp, Trp53inp1, Tspan7, Ttc3, Ttr, Tuba1a, Tuba1b, Tubb4b, Tubb5, Tulp4, Uaca, Uba5, Ubb, Ubb-ps, Ubc, Ube2e2, Ube2o, Ubl5, Uchl1, Uqcr10, Uqcr11, Uqcrb, Uqcrc2, Uqcrh,
Vamp2, Vcp, Vim, Vps29, Vstm2l, Vti1b, Wasf1, Wbp1l, Wbp2, Wdr1, Wdr6, Wsb2, Xpr1, Ywhab, Ywhag, Ywhah, Ywhaz, Zc2hc1a, Zcchc18, Znrf2

Down-regulated or lower (254):
2310022B05Rik, Acaca, Acly, Acot1, Acss1, Acss2, Agrn, Aldoa, Aldoc, Alyref, Anapc5, Anp32e, Antkmt, Apex1, Arl6ip1, Atp1a2, Bcas1, Bhlhe40, Birc5, Cd9, Cdc20, Cdc42se1, Cdca2, Cdca3, Cdca7,
Cdca8, Cdk2ap1, Cdkn1c, Cdt1, Cenpa, Chac1, Chaf1b, Chic2, Chst7, Coq2, Coro1c, Cst3, Cyp51, Dcakd, Dctpp1, Ddit4, Dmac1, Dtymk, Efs, Egr1, Eif3d, Eif4ebp1, Eif5a, Elavl1, Elovl5,
Emc10, Eno1, F2r, Fads1, Fam162a, Fam181b, Fau, Fbln2, Fdps, Fhl1, G3bp1, Gab1, Galk1, Gamt, Gapdh, Gar1, Gars1, Gm10052, Gnl3, Gpc1, Gpt2, Grb10, Grhpr, Gspt1, H2ac10,
H2ac11, H2ac12, H2ac15, H2ac20, H2ac21, H2ac22, H2ac7, H2ax, H2az1, H3f3b, Hat1, Hes5, Hirip3, HIST1H2AP, Hjurp, Hk2, Hmgb2, Hmgcs1, Hmgn1, Hmgn2, Hnrnpab, Hnrnpc, Hnrnpl, Hnrnpm, Hsd17b8,
Idh2, Ier3, Impdh2, Inppl1, Isy1, Jmjd6, Kif22, Krtcap2, Lbr, Ldha, Litaf, Llgl1, Lmnb1, Lrrn1, Lsm4, Lsm5, Macroh2a1, Mad2l1, Marcks, Mcm2, Mcm4, Mcm5, Med30, Mest, Metrn,
Mfge8, Mfsd2a, Mid1ip1, Mmd2, Mmp14, Mrpl17, Mrpl52, Msmo1, Naa10, Notch1, Npm1, Npm3, Npm3-ps1, Nrarp, Nras, Nrm, Nudc, Nup210, Oat, Oaz1, Odc1, Olig1, Osgep, Ostc, P4hb,
Pabpn1, Pbk, Pcbp1, Pclaf, Pdgfra, Pfkl, Pfn1, Pgls, Pgp, Phc2, Phf5a, Phgdh, Pkm, Plk1, Plpp3, Pold1, Polr2f, Ppic, Ppp1r3c, Prc1, Prcp, Prdx4, Prelid1, Prmt3, Prmt5,
Psat1, Psmc3ip, Ptn, Pwwp3a, Rab31, Raly, Ranbp1, Rangap1, Reep3, Rfc2, Rgcc, Rnpepl1, Rpa1, Rpl12, Rpl13a, Rpl18, Rpl23a, Rpl24, Rpl28, Rpl29, Rpl35a, Rpl36al, Rpl36a, Rpl7a, Rpl9, Rpn2,
Rps10, Rps12, Rps13, Rps16, Rps2, Rps25, Rps26, Rps5, Rps6, Rps9, Rrm1, Sap30, Satb1, Scd1, Scd2, Selenoh, Sf3b5, Sfxn1, Slc1a3, Slc25a5, Slc2a1, Slc6a9, Slc7a5, Smoc1, Snn,
Snrpd2, Snrpg, Acat2, Sox21, Sppl2b, Srsf1, Srsf9, Ssr4, Stard4, Suz12, Taf10, Tead2, Tecr, Tmem147, Tmem242, Tmem256, Tmem97, Top2a, Tpi1, Tril, Trir, Ttyh1, Uhrf1, Vcam1, Vegfa,
Wtip, Zeb1, Zranb2

Study: GSE45269
